Organism: Homo sapiens
Source: Enrichr library LINCS L1000 Chem Pert
Set type: genes differentially expressed after treatment with a drug or compound
Resource: https://clue.io/

Up-regulated or higher (56):
- BICD2 (BICD cargo adaptor 2)
- PLP2 (proteolipid protein 2)
- ADCY2 (adenylate cyclase 2)
- HAVCR1 (hepatitis A virus cellular receptor 1)
- CD47 (CD47 molecule)
- IKZF1 (IKAROS family zinc finger 1)
- PLSCR2 (phospholipid scramblase 2)
- CACNA1G (calcium voltage-gated channel subunit alpha1 G)
- CMAS (cytidine monophosphate N-acetylneuraminic acid synthetase)
- PMS2P5 (PMS1 homolog 2, mismatch repair system component pseudogene 5)
- LAMB4 (laminin subunit beta 4)
- PPFIBP2 (PPFIB scaffold protein 2)
- OPRPN (opiorphin prepropeptide)
- CAD (carbamoyl-phosphate synthetase 2, aspartate transcarbamylase, and dihydroorotase)
- CTSE (cathepsin E)
- CRELD2 (CRELD disulfide isomerase 2)
- HEATR1 (HEAT repeat containing 1)
- MYC (MYC proto-oncogene, bHLH transcription factor)
- NR0B2 (nuclear receptor subfamily 0 group B member 2)
- MEAK7 (MTOR associated protein MEAK7)
- TMT1A (thiol methyltransferase 1A)
- CYCS (cytochrome c, somatic)
- SLC26A1 (solute carrier family 26 member 1)
- RREB1 (ras responsive element binding protein 1)
- PPIA (peptidylprolyl isomerase A)
- ARHGAP35 (Rho GTPase activating protein 35)
- HACD3 (3-hydroxyacyl-CoA dehydratase 3)
- ZNF768 (zinc finger protein 768)
- SLC29A1 (solute carrier family 29 member 1 (Augustine blood group))
- ALG8 (ALG8 alpha-1,3-glucosyltransferase)
- HTR5A (5-hydroxytryptamine receptor 5A)
- FERMT2 (FERM domain containing kindlin 2)
- ZNF468 (zinc finger protein 468)
- KCND3 (potassium voltage-gated channel subfamily D member 3)
- OPRM1 (opioid receptor mu 1)
- TM4SF1 (transmembrane 4 L six family member 1)
- EHBP1 (EH domain binding protein 1)
- GPER1 (G protein-coupled estrogen receptor 1)
- DTNA (dystrobrevin alpha)
- LHCGR (luteinizing hormone/choriogonadotropin receptor)
- CDC14B (cell division cycle 14B)
- DEFB1 (defensin beta 1)
- NTRK2 (neurotrophic receptor tyrosine kinase 2)
- NR3C1 (nuclear receptor subfamily 3 group C member 1)
- INVS (inversin)
- LZTS1 (leucine zipper tumor suppressor 1)
- IDS (iduronate 2-sulfatase)
- SMAD3 (SMAD family member 3)
- CXCR5 (C-X-C motif chemokine receptor 5)
- ATXN2L (ataxin 2 like)
- CNPY3 (canopy FGF signaling regulator 3)
- ITSN2 (intersectin 2)
- PRPF4 (pre-mRNA splicing tri-snRNP complex factor PRPF4)
- CTBP2 (C-terminal binding protein 2)
- FBXO11 (F-box protein 11)
- FRMPD1 (FERM and PDZ domain containing 1)

Down-regulated or lower (54):
FAM163A ASMTL-AS1 CEBPE NPAS2 TAF6 NALF2 CHD7 LYRM1 IGFBP1 HNRNPH2 EPS8 FEV LDB3 SLC5A6 VIPAS39 GLP2R CCDC22 PDIA6 CPS1-IT1 GUCY1B1 CASP2 ARID3B CHEK2 DOCK5 PPP1R17
ANK2 IGFBP2 CYP1A1 ARMCX6 DDR2 ATP2C1 AREG APOE DDX28 ZNF862 CD40 CLDN7 FGF18 FBXW7 APEH ARHGAP25 RUVBL1 GNAQ NPBWR2 DHRS2 CPS1 AGK TMEM258 URI1 CIB2
RAE1 BCAT2 PMP22 WDR26

Set: CPC008 A549 6H-ncgc00186542-01-10.0
